Set: CPC006 SW948 6H-BRD-K71726959-122.55
Species: Homo sapiens
Database: Enrichr library LINCS L1000 Chem Pert
Set type: genes differentially expressed after treatment with a drug or compound
Resource: https://clue.io/

Up-regulated or higher (110):
- ETAA1 (ETAA1 activator of ATR kinase)
- HUNK (hormonally up-regulated Neu-associated kinase)
- ADRA2A (adrenoceptor alpha 2A)
- DMWD (DM1 locus, WD repeat containing)
- CYP1A2 (cytochrome P450 family 1 subfamily A member 2)
- PRCP (prolylcarboxypeptidase)
- RTN3 (reticulon 3)
- PIGF (phosphatidylinositol glycan anchor biosynthesis class F)
- AP3B1 (adaptor related protein complex 3 subunit beta 1)
- PPIA (peptidylprolyl isomerase A)
- P2RY2 (purinergic receptor P2Y2)
- WFDC8 (WAP four-disulfide core domain 8)
- HTR5A (5-hydroxytryptamine receptor 5A)
- SMC3 (structural maintenance of chromosomes 3)
- ULK2 (unc-51 like autophagy activating kinase 2)
- IFT81 (intraflagellar transport 81)
- KRT16 (keratin 16)
- NRP1 (neuropilin 1)
- PPP6R1 (protein phosphatase 6 regulatory subunit 1)
- MSX1 (msh homeobox 1)
- NR3C1 (nuclear receptor subfamily 3 group C member 1)
- PRNP (prion protein (Kanno blood group))
- SERPINA6 (serpin family A member 6)
- SLC14A2 (solute carrier family 14 member 2)
- NOS2 (nitric oxide synthase 2)
- PTMA (prothymosin alpha)
- PPFIBP2 (PPFIB scaffold protein 2)
- PDE4DIP (phosphodiesterase 4D interacting protein)
- ZNF83 (zinc finger protein 83)
- NEU2 (neuraminidase 2)
- PRDM5 (PR/SET domain 5)
- JUN (Jun proto-oncogene, AP-1 transcription factor subunit)
- EHD2 (EH domain containing 2)
- TMEM132A (transmembrane protein 132A)
- NRXN2 (neurexin 2)
- KCNJ12 (potassium inwardly rectifying channel subfamily J member 12)
- TBX10 (T-box transcription factor 10)
- POU3F2 (POU class 3 homeobox 2)
- APOA1 (apolipoprotein A1)
- EPOR (erythropoietin receptor)
- MIS18A (MIS18 kinetochore protein A)
- MATCAP2 (microtubule associated tyrosine carboxypeptidase 2)
- ADH5 (alcohol dehydrogenase 5 (class III), chi polypeptide)
- NPTN (neuroplastin)
- TM9SF1 (transmembrane 9 superfamily member 1)
- TAF1D (TATA-box binding protein associated factor, RNA polymerase I subunit D)
- ARIH1 (ariadne RBR E3 ubiquitin protein ligase 1)
- TM4SF1 (transmembrane 4 L six family member 1)
- HBB (hemoglobin subunit beta)
- IL17RC (interleukin 17 receptor C)
- DPYSL4 (dihydropyrimidinase like 4)
- HUS1 (HUS1 checkpoint clamp component)
- CCND1 (cyclin D1)
- HSPG2 (heparan sulfate proteoglycan 2)
- NPM1 (nucleophosmin 1)
- FRZB (frizzled related protein)
- APBA1 (amyloid beta precursor protein binding family A member 1)
- CCR1 (C-C motif chemokine receptor 1)
- SYNRG (synergin gamma)
- TAOK2 (TAO kinase 2)
- ATP6V0A1 (ATPase H+ transporting V0 subunit a1)
- CCND2 (cyclin D2)
- RBCK1 (RANBP2-type and C3HC4-type zinc finger containing 1)
- ITIH4 (inter-alpha-trypsin inhibitor heavy chain 4)
- NPM3 (nucleophosmin/nucleoplasmin 3)
- PNP (purine nucleoside phosphorylase)
- ITGA2B (integrin subunit alpha 2b)
- ZNF821 (zinc finger protein 821)
- MYO10 (myosin X)
- IER3IP1 (immediate early response 3 interacting protein 1)
- JMJD7 (jumonji domain containing 7)
- PREPL (prolyl endopeptidase like)
- INHBE (inhibin subunit beta E)
- LOX (lysyl oxidase)
- DUSP11 (dual specificity phosphatase 11)
- CNPY3 (canopy FGF signaling regulator 3)
- HNRNPA3 (heterogeneous nuclear ribonucleoprotein A3)
- LY75 (lymphocyte antigen 75)
- BCL7C (BAF chromatin remodeling complex subunit BCL7C)
- TCF20 (transcription factor 20)
- IDH3A (isocitrate dehydrogenase (NAD(+)) 3 catalytic subunit alpha)
- BNIP3 (BCL2 interacting protein 3)
- COCH (cochlin)
- EPS15 (epidermal growth factor receptor pathway substrate 15)
- CADM4 (cell adhesion molecule 4)
- PHC1 (polyhomeotic homolog 1)
- PTPN6 (protein tyrosine phosphatase non-receptor type 6)
- C11orf71 (chromosome 11 open reading frame 71)
- KIF18B (kinesin family member 18B)
- PATJ (PATJ crumbs cell polarity complex component)
- IGLL1 (immunoglobulin lambda like polypeptide 1)
- ARHGAP19 (Rho GTPase activating protein 19)
- PAX8 (paired box 8)
- ERG (ETS transcription factor ERG)
- ITCH (itchy E3 ubiquitin protein ligase)
- PTPN22 (protein tyrosine phosphatase non-receptor type 22)
- TCF12 (transcription factor 12)
- P2RY14 (purinergic receptor P2Y14)
- CBLL1 (Cbl proto-oncogene like 1)
- FAM234B (family with sequence similarity 234 member B)
- TBX2 (T-box transcription factor 2)
- PRDM9 (PR/SET domain 9)
- CYP51A1 (cytochrome P450 family 51 subfamily A member 1)
- IGHM (immunoglobulin heavy constant mu)
- IGFALS (insulin like growth factor binding protein acid labile subunit)
- DECR2 (2,4-dienoyl-CoA reductase 2)
- EID1 (EP300 interacting inhibitor of differentiation 1)
- ATRX (ATRX chromatin remodeler)
- CACNA1G (calcium voltage-gated channel subunit alpha1 G)
- FBLN2 (fibulin 2)

Down-regulated or lower (124):
- PLXNA1 (plexin A1)
- BMP1 (bone morphogenetic protein 1)
- ERGIC3 (ERGIC and golgi 3)
- DICER1 (dicer 1, ribonuclease III)
- CBFB (core-binding factor subunit beta)
- CREBL2 (cAMP responsive element binding protein like 2)
- RPA1 (replication protein A1)
- ATP2A3 (ATPase sarcoplasmic/endoplasmic reticulum Ca2+ transporting 3)
- STAT5B (signal transducer and activator of transcription 5B)
- COL6A1 (collagen type VI alpha 1 chain)
- BAD (BCL2 associated agonist of cell death)
- BNC2 (basonuclin zinc finger protein 2)
- RREB1 (ras responsive element binding protein 1)
- AADAC (arylacetamide deacetylase)
- VAT1 (vesicle amine transport 1)
- CCL5 (C-C motif chemokine ligand 5)
- DNAH3 (dynein axonemal heavy chain 3)
- AQP1 (aquaporin 1 (Colton blood group))
- C1orf159 (chromosome 1 open reading frame 159)
- SEC22B (SEC22 homolog B, vesicle trafficking protein)
- B3GALT4 (beta-1,3-galactosyltransferase 4)
- CD7 (CD7 molecule)
- RPL18 (ribosomal protein L18)
- GNPDA1 (glucosamine-6-phosphate deaminase 1)
- CLNS1A (chloride nucleotide-sensitive channel 1A)
- GTSE1 (G2 and S-phase expressed 1)
- ACAT1 (acetyl-CoA acetyltransferase 1)
- COG7 (component of oligomeric golgi complex 7)
- DNAJC1 (DnaJ heat shock protein family (Hsp40) member C1)
- SLC25A16 (solute carrier family 25 member 16)
- MELK (maternal embryonic leucine zipper kinase)
- CCDC106 (coiled-coil domain containing 106)
- SSTR3 (somatostatin receptor 3)
- CAPN1 (calpain 1)
- IQGAP1 (IQ motif containing GTPase activating protein 1)
- ADGRB3 (adhesion G protein-coupled receptor B3)
- CAMLG (calcium modulating ligand)
- PLS1 (plastin 1)
- ALMS1 (ALMS1 centrosome and basal body associated protein)
- KIF2C (kinesin family member 2C)
- ERC2-IT1 (ERC2 intronic transcript 1)
- CPNE3 (copine 3)
- CYLD (CYLD lysine 63 deubiquitinase)
- PLP1 (proteolipid protein 1)
- ANGPTL2 (angiopoietin like 2)
- HIKESHI (heat shock protein nuclear import factor hikeshi)
- CHI3L1 (chitinase 3 like 1)
- ACAP1 (ArfGAP with coiled-coil, ankyrin repeat and PH domains 1)
- DSG2 (desmoglein 2)
- ANKRD36BP2 (ankyrin repeat domain 36B pseudogene 2)
- CACNB1 (calcium voltage-gated channel auxiliary subunit beta 1)
- HEG1 (heart development protein with EGF like domains 1)
- AAK1 (AP2 associated kinase 1)
- COASY (Coenzyme A synthase)
- DDX17 (DEAD-box helicase 17)
- SEC61A2 (SEC61 translocon subunit alpha 2)
- PHKB (phosphorylase kinase regulatory subunit beta)
- ARIH2 (ariadne RBR E3 ubiquitin protein ligase 2)
- BCAT1 (branched chain amino acid transaminase 1)
- BMP7 (bone morphogenetic protein 7)
- ABHD2 (abhydrolase domain containing 2, acylglycerol lipase)
- INPP1 (inositol polyphosphate-1-phosphatase)
- NPC1 (NPC intracellular cholesterol transporter 1)
- AP3S2 (adaptor related protein complex 3 subunit sigma 2)
- ASIC2 (acid sensing ion channel subunit 2)
- ADM (adrenomedullin)
- CADM4 (cell adhesion molecule 4)
- AICDA (activation induced cytidine deaminase)
- IGHM (immunoglobulin heavy constant mu)
- HSPH1 (heat shock protein family H (Hsp110) member 1)
- ERBB3 (erb-b2 receptor tyrosine kinase 3)
- EHMT1 (euchromatic histone lysine methyltransferase 1)
- CRYZL1 (crystallin zeta like 1)
- HROB (homologous recombination factor with OB-fold)
- CYFIP2 (cytoplasmic FMR1 interacting protein 2)
- PLXND1 (plexin D1)
- HSPA1A (heat shock protein family A (Hsp70) member 1A)
- NUP62 (nucleoporin 62)
- GAA (alpha glucosidase)
- SLC3A2 (solute carrier family 3 member 2)
- MYDGF (myeloid derived growth factor)
- CHMP6 (charged multivesicular body protein 6)
- ARPP19 (cAMP regulated phosphoprotein 19)
- SCP2 (sterol carrier protein 2)
- BCL7A (BAF chromatin remodeling complex subunit BCL7A)
- BCAT2 (branched chain amino acid transaminase 2)
- CASKIN2 (CASK interacting protein 2)
- HFE (homeostatic iron regulator)
- GSTZ1 (glutathione S-transferase zeta 1)
- CRYZ (crystallin zeta)
- CCR3 (C-C motif chemokine receptor 3)
- KLHL21 (kelch like family member 21)
- PPP1R14B (protein phosphatase 1 regulatory inhibitor subunit 14B)
- ALAD (aminolevulinate dehydratase)
- AKT1 (AKT serine/threonine kinase 1)
- AK2 (adenylate kinase 2)
- CISD1 (CDGSH iron sulfur domain 1)
- ATP6V1D (ATPase H+ transporting V1 subunit D)
- SOX11 (SRY-box transcription factor 11)
- DAXX (death domain associated protein)
- ANXA11 (annexin A11)
- CRY1 (cryptochrome circadian regulator 1)
- CLN5 (CLN5 lysosomal BMP synthase)
- SIKE1 (suppressor of IKBKE 1)
- CCR9 (C-C motif chemokine receptor 9)
- ESRRA (estrogen related receptor alpha)
- ELF5 (E74 like ETS transcription factor 5)
- B4GALT1 (beta-1,4-galactosyltransferase 1)
- IKBKE (inhibitor of nuclear factor kappa B kinase subunit epsilon)
- GOT1 (glutamic-oxaloacetic transaminase 1)
- NIT1 (nitrilase 1)
- AVIL (advillin)
- NPEPL1 (aminopeptidase like 1)
- CENPC (centromere protein C)
- DSCC1 (DNA replication and sister chromatid cohesion 1)
- CALML5 (calmodulin like 5)
- ILK (integrin linked kinase)
- EML3 (EMAP like 3)
- CHD9 (chromodomain helicase DNA binding protein 9)
- CLN3 (CLN3 lysosomal/endosomal transmembrane protein, battenin)
- DEPDC5 (DEP domain containing 5, GATOR1 subcomplex subunit)
- NOP16 (NOP16 nucleolar protein)
- POP4 (POP4 ribonuclease P/MRP subunit)
- CHIC2 (cysteine rich hydrophobic domain 2)
